BRD-K11911061_-666_A375_6.0_h_10.0_um
Homo sapiens, Harmonizome dataset LINCS L1000 CMAP Signatures of Differentially Expressed Genes for Small Molecules

Set type: small molecule perturbation
Association: gene-small molecule associations by differential expression of gene following small molecule perturbation
Measurement: gene expression by L1000 assay

Increased expression (50):
EGFL6 MYC PEG10 MME ESRP1 IGF2BP3 FCGBP STC2 TNNT1 1060P11.3 MARCHF3 CDH1 MT1F TACSTD2 THBS1 XPO7 PODXL MT1G PMAIP1 MICAL2 COL1A1 GADD45A SLC7A11 PKP2 MAGEA3
RCAN1 ANXA3 PHGDH NXN THY1 PLAT ASNS PDGFRA CRISPLD2 SLC7A1 DCN CYP4B1 LRRC15 SRGN TMPRSS3 GDF15 MIR22HG DDIT4 FKBP11 MTHFD2 ABAT PSAT1 F2RL1 HMOX1 ARHGEF2

Decreased expression (29):
- AKR1C1 (aldo-keto reductase family 1 member C1)
- AKR1C3 (aldo-keto reductase family 1 member C3)
- CALM3 (calmodulin 3)
- CCNF (cyclin F)
- CDC25B (cell division cycle 25B)
- CYP1B1 (cytochrome P450 family 1 subfamily B member 1)
- DLGAP5 (DLG associated protein 5)
- DNAJA1 (DnaJ heat shock protein family (Hsp40) member A1)
- EPHA3 (EPH receptor A3)
- FGF13 (fibroblast growth factor 13)
- FOLR1 (folate receptor alpha)
- GLUL (glutamate-ammonia ligase)
- GNA11 (G protein subunit alpha 11)
- HSPA1A (heat shock protein family A (Hsp70) member 1A)
- HSPA8 (heat shock protein family A (Hsp70) member 8)
- HSPB8 (heat shock protein family B (small) member 8)
- KIF20A (kinesin family member 20A)
- KIF5B (kinesin family member 5B)
- RHOB (ras homolog family member B)
- SERHL2 (serine hydrolase like 2)
- SYBU (syntabulin)
- TBX3 (T-box transcription factor 3)
- TIPARP (TCDD inducible poly(ADP-ribose) polymerase)
- TMEM47 (transmembrane protein 47)
- TOP2A (DNA topoisomerase II alpha)
- TTC3 (tetratricopeptide repeat domain 3)
- UCHL1 (ubiquitin C-terminal hydrolase L1)
- WNT5A (Wnt family member 5A)
- ZBTB20 (zinc finger and BTB domain containing 20)
